Gene list: BRD-K97274161_N-{2-[benzyl(isopropyl)amino]ethyl}-4-({[(4-methylphenyl)sulfonyl]amino}methyl)benzamide_HA1E_24.0_h_10.0_um
Species: Homo sapiens
Database: Harmonizome dataset LINCS L1000 CMAP Signatures of Differentially Expressed Genes for Small Molecules
Set type: small molecule perturbation
Association: gene-small molecule associations by differential expression of gene following small molecule perturbation
Measurement: gene expression by L1000 assay

Increased expression (66):
- G6PD (glucose-6-phosphate dehydrogenase)
- CYP51A1 (cytochrome P450 family 51 subfamily A member 1)
- CCND2 (cyclin D2)
- ANXA4 (annexin A4)
- SPAG4 (sperm associated antigen 4)
- PENK (proenkephalin)
- IRF9 (interferon regulatory factor 9)
- VCAN (versican)
- IDI1 (isopentenyl-diphosphate delta isomerase 1)
- LDLR (low density lipoprotein receptor)
- MAN1A1 (mannosidase alpha class 1A member 1)
- ASMTL (acetylserotonin O-methyltransferase like)
- FADS1 (fatty acid desaturase 1)
- ACKR3 (atypical chemokine receptor 3)
- GLUL (glutamate-ammonia ligase)
- EBP (EBP cholestenol delta-isomerase)
- QPCT (glutaminyl-peptide cyclotransferase)
- SERPINA1 (serpin family A member 1)
- IGFBP2 (insulin like growth factor binding protein 2)
- PCP4 (Purkinje cell protein 4)
- ELOVL6 (ELOVL fatty acid elongase 6)
- FDPS (farnesyl diphosphate synthase)
- DHCR24 (24-dehydrocholesterol reductase)
- KDM5D (lysine demethylase 5D)
- DHCR7 (7-dehydrocholesterol reductase)
- FGFR3 (fibroblast growth factor receptor 3)
- AUTS2 (activator of transcription and developmental regulator AUTS2)
- LSS (lanosterol synthase)
- FASN (fatty acid synthase)
- FDFT1 (farnesyl-diphosphate farnesyltransferase 1)
- EFNB2 (ephrin B2)
- HNMT (histamine N-methyltransferase)
- PLPP3 (phospholipid phosphatase 3)
- ACAT2 (acetyl-CoA acetyltransferase 2)
- ABCC3 (ATP binding cassette subfamily C member 3)
- PRUNE2 (prune homolog 2 with BCH domain)
- INSIG1 (insulin induced gene 1)
- NSDHL (NAD(P) dependent 3-beta-hydroxysteroid dehydrogenase NSDHL)
- SCG5 (secretogranin V)
- PTN (pleiotrophin)
- RPS4Y1 (ribosomal protein S4 Y-linked 1)
- PFKL (phosphofructokinase, liver type)
- ALDOC (aldolase, fructose-bisphosphate C)
- SELENOP (selenoprotein P)
- HSD17B7 (hydroxysteroid 17-beta dehydrogenase 7)
- EPS8 (EGFR pathway substrate 8, signaling adaptor)
- FADS2 (fatty acid desaturase 2)
- 1060P11.3
- CETN2 (centrin 2)
- HMGCR (3-hydroxy-3-methylglutaryl-CoA reductase)
- LPIN1 (lipin 1)
- GCA (grancalcin)
- TFAP2A (transcription factor AP-2 alpha)
- MSMO1 (methylsterol monooxygenase 1)
- BHLHE40 (basic helix-loop-helix family member e40)
- VDR (vitamin D receptor)
- PCCA (propionyl-CoA carboxylase subunit alpha)
- ADD3 (adducin 3)
- TMEM97 (transmembrane protein 97)
- SQLE (squalene epoxidase)
- GRIA2 (glutamate ionotropic receptor AMPA type subunit 2)
- IDH1 (isocitrate dehydrogenase (NADP(+)) 1)
- GATA3 (GATA binding protein 3)
- DKK3 (dickkopf Wnt signaling pathway inhibitor 3)
- HMGCS1 (3-hydroxy-3-methylglutaryl-CoA synthase 1)
- DDX3Y (DEAD-box helicase 3 Y-linked)

Decreased expression (39):
AHNAK, AKAP12, ANXA1, ARHGAP29, BID, CXCL8, DDX21, EMP1, FABP5, FSCN1, GOLM1, GPRC5A, HSPB8, KRT23, LAMP3, MAB21L2, MS4A3, MT1E, MT2A, NR4A2, PDLIM5, PTGDS, PTX3, RARRES1, RGCC,
RGS10, SCGB2A2, SERPINB9, SLC26A2, SLPI, STOM, TACSTD2, TARP, TCIM, TM4SF1, TPD52, TRAM1, XIST, ZEB1
